Perturbed factor: NFE2L2 (DataSet_01_60)
Species: Homo sapiens
Database: KnockTF
Method: differential expression after knockdown or knockout of a transcription factor or cofactor; direction is not given

Most changed genes, in the source's order (499):
LOC100131496 RHEX DDX43 GOT1L1 GPX2 PPFIA2 NKPD1 NMRAL2P CDH12 HYDIN DEFB119 COL8A1 RNF39 CCL17 TM4SF20 NQO1 EGR4 CRYGC NR5A1 F2RL2 OSGIN1 DNAH8 CYP4F3 MYL2 SLC7A11
TDO2 EGR2 PIR AGBL1 DEFB103A TKTL1 GCLM TNIP3 VEGFD CKM DMD TMEM121B SPP1 UNKL ACTN2 CYP4F12 RAB42 ZNF556 TXNRD1 VWF SRXN1 HMOX1 C1S FXYD7 MMP10
CPXCR1 DACT1 FAM167B NEIL3 GCLC NFE2L2 PLK5 CYP4F8 PLD4 KRT5 ADGRE3 KIAA0040 SNTG1 FLNC FLI1 KRTAP3-2 SLCO2B1 GSTA5 GSG1 LRP8 ITM2A JAKMIP3 UGT1A6 LOC415056 B4GALNT1
UGDH LANCL3 SLC39A12 NTSR1 TSPAN7 TBX21 CPLX2 LYPD5 ME1 AKR1B10 MMP3 ALDH3A1 COL13A1 CBY3 PTGR1 IL33R NDP MIR7-3HG NRCAM SLC5A11 P2RY6 CBS HSPA6 NHLH1 ALDH3A2
NEDD4 ARC KRT6B G6PD WDR87 GLA ARHGAP28 CLIC5 REEP1 SERPINA12 FAM187B CIMAP1C ACKR3 XIRP1 FUT1 CFAP210 SLC24A4 LILRB3 CALB1 TMEM64 DGKG NRG4 KLRC3 NCF2 TRIM16L
GCKR UGT1A8 TBC1D10C RHOXF2 BCAS1 SRGN MYBPH TSKU MRAP2 AKR1C1 SULT1E1 KIAA0319 CLC BCAT1 SLC48A1 TREX1 RNF212 FGG EGR1 MLC1 HGD WNT9A FTL NUMBL FZD7
NUPR1 DEFA4 L3HYPDH SLC25A2 ANO2 CYP4F2 CCND3 NR0B1 DUSP13B BRIP1 ABHD4 FOSB SOST PGD LGALS13 MAP2 NKX6-2 ELAPOR1 PANX2 CDH15 HCAR3 ASB5 CBR1 TPPP3 ABCB6
GPC1 ABCA8 GPR174 KLHL41 ABCC2 CPLX1 ABCC1 DEFB1 PRG4 AKR1C4 ESCO2 ADORA3 TKT USP6 ZNF649 ZNF135 MFSD6L HJURP GPNMB PPAT STON1 GREM1 GALP CYTH4 GCNT3
PSAT1 CALCA JDP2 EPHX1 SLC6A6 HECW1 CLRN1 SCARA3 STYK1 HRG PFN2 TEX36 PTPRD MTHFD2 PCK2 PCAT4 CIB4 MAL PCSK9 CAMK1 PPP2R2C AMHR2 KRTAP3-1 GRP NLRP7
SLC12A5 AGT SLC1A4 FNDC9 SPMIP2 CHRNB4 PSKH2 CCNA1 PALLD SMPX SMOC2 AXIN2 CCL5 BANF2 SEMA3G UNC93A RAB15 FLJ37201 C11orf52 RRAD NEFH CAMK1G GNE IDH1 CHRDL2
C12orf42 MMP7 CPA2 NQO2 BBOX1 GPR135 TMEM174 PHGDH SQSTM1 CBR3 CPN1 INSM2 KCNK17 FAM217A IQGAP2 VGF HSPB3 PIWIL2 VSNL1 ECM2 RBM12 SLC47A1 TPD52L1 SREBF1 AMBP
DAPL1 IL40 KRT23 DIPK1A PDE6B CSTA WDHD1 LOC254559 AKR1C3 TF FGA KANK4 MARS1 FBP2 RRM2 HBG1 AKR1B1 ANPEP ETNPPL RHBDL3 SOHLH1 NINJ2 GSR ENTHD1 SSX2IP
SFRP4 MCM6 VSIG1 NXPE3 CHAC1 GPT2 ENPP2 CES1 LOC730227 HBA2 TXNRD3 GAS2 POU3F3 KIF5C CARD19 ADAMTS12 TDRD9 LAPTM5 POLR3B PIK3IP1 SHISA3 GC SFN GLP2R AOAH
TSSK6 SCG3 LCN2 DIO3 HPN PDZK1 PATJ OR6K2 SELENOV HAO1 OR1F1 RESP18 TRIML2 GBP5 ASIP UBE2D4 HVCN1 UCHL1 MGP RIMKLA VRK1 OR51E1 NETO2 CHAMP1 ZMYM6
DENND2D RDM1 MELTF RPL22L1 HPDL SULT1A2 TNFSF14 LIM2 ELSPBP1 SPART LOC440335 HTATIP2 MAD2L1 TMEM119 TALDO1 RMI2 C1R SSX8P TRIM53AP MGST1 ZSWIM6 P2RY14 NGFR FLVCR2 SLC38A6
DDC GCK TCEA3 OBP2B MPP3 TNFAIP6 PLCXD3 PDGFD ACTL8 NLN POU6F1 PHLDB1 GDAP1L1 VIL1 CKAP4 MAFG POPDC3 VLDLR IMPA2 CLN5 TMEM168 SLC26A9 SFXN5 EFCAB14 ELAVL1
CDYL2 TNFRSF19 MMP1 SLC2A9 H2AZ1 EMP2 SCD ITGB6 TSLP STC2 CEACAM7 FHIP2A KCNE4 SKP2 CD52 HNRNPA1 VN1R1 STAT4 LINC00852 ANKRD1 GINS2 COL22A1 ARV1 RFC5 TFRC
HPD CRCT1 PLXND1 HNRNPA1L2 C10orf90 KRT4 HRK KIF25 WDR76 CRYBA1 MDFIC TMEM37 PIP TRPC6 ACOT11 AICDA RGS2 MSC GBP1 LINC02914 CCNE1 STS TAFA2 MAP1B DDIAS
NPTX2 CHAF1B CNN2 TET1 GGA2 TLR6 IL17A LAD1 MCM3 FGL1 FTH1 ABCG2 CYRIB EIF2S2 CRYL1 ASPH FAM20B PRKAR2B TXNDC5 PNO1 COMMD8 CCL18 CRIPTO CNDP1 CERS2
LEPROT CAMKK1 TERT ZIM2 RASGRF2 PGP CYB5A TNFRSF1B CEP20 DHFR DHCR24 SHBG CORO2B PDSS1 IGFBP3 NOTCH3 P2RX6P SLC15A1 FEN1 PTDSS2 CDK5RAP2 MC2R UBXN10 ZSCAN10
